Organism: Homo sapiens
Source: Enrichr library LINCS L1000 Chem Pert
Set type: genes differentially expressed after treatment with a drug or compound
Resource: https://clue.io/

Up-regulated or higher (20):
TRIM13, ARID5B, EXOSC4, ADI1, SEC63, PHC1, ADD3, DECR2, WASHC3, BCAP29, EBP, KIF22, ANGPT2, EHBP1, MTCL1, PCM1, ADH5, PHKA1, EID1, PSORS1C2

Down-regulated or lower (45):
- ABCB6 (ATP binding cassette subfamily B member 6 (LAN blood group))
- ABI2 (abl interactor 2)
- ACADL (acyl-CoA dehydrogenase long chain)
- ADCYAP1 (adenylate cyclase activating polypeptide 1)
- AFF1 (ALF transcription elongation factor 1)
- AHNAK (AHNAK nucleoprotein)
- AKT1 (AKT serine/threonine kinase 1)
- ALDH3A2 (aldehyde dehydrogenase 3 family member A2)
- APOE (apolipoprotein E)
- C2CD5 (C2 calcium dependent domain containing 5)
- CACNB2 (calcium voltage-gated channel auxiliary subunit beta 2)
- CD4 (CD4 molecule)
- CDC27 (cell division cycle 27)
- CDH17 (cadherin 17)
- CDKN2D (cyclin dependent kinase inhibitor 2D)
- CFH (complement factor H)
- CFLAR (CASP8 and FADD like apoptosis regulator)
- CMAS (cytidine monophosphate N-acetylneuraminic acid synthetase)
- COPE (coat protein complex I subunit epsilon)
- CTNNA1 (catenin alpha 1)
- DDX60 (DExD/H-box helicase 60)
- DHRS2 (dehydrogenase/reductase 2)
- DHRS9 (dehydrogenase/reductase 9)
- EN2 (engrailed homeobox 2)
- GARRE1 (granule associated Rac and RHOG effector 1)
- GJB3 (gap junction protein beta 3)
- GJB5 (gap junction protein beta 5)
- GNA15 (G protein subunit alpha 15)
- GSDME (gasdermin E)
- GYS1 (glycogen synthase 1)
- HLTF (helicase like transcription factor)
- HUS1 (HUS1 checkpoint clamp component)
- KIF5C (kinesin family member 5C)
- LHFPL6 (LHFPL tetraspan subfamily member 6)
- LINC00339 (long independently transcribed non-coding RNA 339)
- LMO4 (LIM domain only 4)
- MAST2 (microtubule associated serine/threonine kinase 2)
- NR3C1 (nuclear receptor subfamily 3 group C member 1)
- PODNL1 (podocan like 1)
- RETREG2 (reticulophagy regulator family member 2)
- RHOV (ras homolog family member V)
- SLC1A4 (solute carrier family 1 member 4)
- TES (testin LIM domain protein)
- ZSCAN18 (zinc finger and SCAN domain containing 18)
- ZSCAN2 (zinc finger and SCAN domain containing 2)

Set: CPC005 A375 6H-fludrocortisone acetate-10.0
